# Maps Epigenomic State Lines GSE134459 3

Organism: Homo sapiens
Source: Enrichr library RNAseq Automatic GEO Signatures Human
Set type: genes differentially expressed between conditions of a GEO RNA-seq study

Up-regulated or higher (250):
INPP5K, SYNE1, JUN, PCDHGA7, BSDC1, KLF13, CCNG2, PBLD, KLHDC1, ZNF554, SH3YL1, GRN, KIF13A, WDR19, ZNF776, GTF2IRD2, AC026348.1, GTF2IRD2B, BBS2, CIC, ZSCAN21, CYB5D2, ZEB2, FTH1P12, TECPR2,
REST, NATD1, HBP1, HSPB3, PCDHB8, KLHDC2, PCDHB13, TPRG1L, SNN, MAN2B1, TNS3, GNPTG, GNAI1, NAXD, EGFL8, XPC, APLF, ATG2A, ATG13, UBQLN2, MTMR10, CCNDBP1, PINK1, ZSCAN26, UST,
NCOA1, C1orf198, TMEM80, FTH1P20, RBM43, CTSO, PACS2, PLD3, ING4, PCDHB12, PLA2G12A, PCDHGA4, PIGG, PIK3IP1, DOP1A, EAPP, FAM219B, AC245100.1, IRS1, ZCWPW1, GABARAP, RNF141, SEMA3C, PLSCR4, OTUD1,
PNRC1, CCDC159, SMIM5, CCDC92, ARLN, CCDC126, PRICKLE1, MIB2, KIF27, ULK1, FBXL20, H6PD, EVI5L, ZFTRAF1, ZNF629, AP5Z1, TRPV3, TMEM86A, GAA, HMOX1, MYOT, H2AC6, UBXN6, CKAP4, ZSWIM8,
PKD2, SMAD6, CRYL1, BBC3, VPS39, BMP1, HSPG2, ATG14, NECAP2, PLEKHM1, RXRB, PXMP4, HMGCL, LDB1, ZER1, IDUA, MXD4, UBE2Q2, PTK2B, SPATA9, HGSNAT, SIDT2, ATRX, TCP11L2, FAM13B,
RAB11FIP1P1, MAN2B2, ZNF773, ARHGEF10L, ERMAP, DNAJB2, YPEL5, DYNLL2, STAT2, FTH1, OSBPL7, CASTOR3P, NBPF12, NCSTN, CUL7, EPC2, OSBPL2, CALHM5, PDCD4, CNPPD1, TMEM134, CH17-472G23.4, WBP1, PBXIP1, ENGASE,
ALPK3, PGAP3, PCDHB14, IGIP, NPAS3, DUSP22, PLBD2, GABARAPL1, AZIN2, TMEM167B, RBKS, ZBED3, MATN2, ZNF396, PSKH1, CBLB, CACFD1, PEX11G, LPIN2, KANK2, ZNF84, EXOC7, PLXNB1, TCTN1, FLCN,
FTH1P3, CALCOCO1, PIGT, GTF2IRD2P1, SPSB3, STXBP5, TCEA2, FBXW8, FAHD2CP, NUTM2D, ADHFE1, BMF, DHFR2, KRABD5, DLEU7, TXNDC15, ZDHHC24, FAM227A, UBD, SMIM14, HINFP, SLC51A, NUDT18, CARF, CERT1,
TMEM175, KDM5A, ORMDL3, CICP14, H4C8, ABCD4, TAX1BP3, GOLGB1, FTH1P7, MAP4K4, CHIC2, DPYSL2, DNAJC4, PSAP, EPAS1, ZNF181, HEXD, RECQL5, TBC1D17, LRRC27, ID2, SOX4, ZNF385C, SYDE2, DNAI4,
RBM5, TMEM59, ZNF3, SPACA9, PCDHB10, ATOSA, AC007326.1, BTG2, NBPF1, SSBP2, CKMT2, DENND5A, PCMTD1, LAPTM4A, ZFHX3, MARCKS, KANSL1L, ZKSCAN4, TBC1D9B, ARSD, ABHD4, CLTCL1, ANXA2, TBCK, ZNF517

Down-regulated or lower (250):
CENPF, CHAF1B, POLE2, APIP, PPAT, ABHD17C, BLM, SNRPD1, SEH1L, RUVBL1, SCML1, SLC20A1, GNL2, AUNIP, NOP58, IMPA1, PUS7, SHCBP1, RFC3, EIF4A1, WDR3, MTHFD1, GLRX3, ZNF143, LIG1,
CHTF18, RRP1B, ELAVL1, ACSL4, STIL, TBC1D31, RRP12, TMPO, CHEK1, MCMBP, CDC6, ACSL3, GRK6, NUCLEOLIN, RBL1, CCNF, RUMY2, INCENP, PSRC1, MRPL4, TOMM40, APOBEC3B, PPRC1, DBF4, FANCE,
SGO1, ATAD3A, NCEH1, AHCTF1, FARSA, POLR1G, WDR4, GRWD1, UCHL5, GPR3, NOP2, CORO1A, ARMC6, MAD2L1, EED, ATAD2, PTTG1, INO80E, MLX, HAUS2, DKC1, WDR46, MEX3C, PVR, FANCI,
SAAL1, MRPL13, DTL, PHLDA2, CEP78, PPP5C, DEPDC1B, PCLAF, GTPBP3, C1QBP, SLC19A1, BOP1, PGAM5, SLC67A1-AS, XRCC3, ATL2, TOPBP1, NUP35, CIT, PLB1, GPAT3, ZC3H13, MAP2K3, SLC43A3, LBR,
SRSF7, ME2, THOP1, OPA1, TRMT10C, WDR76, CHAF1A, GLO1, AURKA, EXOSC2, RNASEH2A, FCER1G, ASF1B, CDT1, MRTO4, DGKG, SH2B3, GINS4, CDCA5, ZWINT, HASPIN, SACK1D, MRPL52, RCC1, ATG3,
GALE, IMP4, GMPS, PLK4, CLSPN, ORC1, FBXO45, ERCC6L, TICRR, MRPL21, DHX33, UTP18, PRPF4, HNRNPA2B1, CLPP, ETV1, RP11-293I14.2, LYAR, MAFF, HELLS, ACOT7, PNP, FARSB, KCNQ5, UBE2T,
UBE2S, HSP90AA1, NPM1P9, TAF5, SNRPA1, CCT8, ANP32E, STIP1, DSCC1, GART, VRK1, PRMT1, POLE, POLR3G, CARNMT1, CDCA4, CAPN15, BCL2L12, YRDC, MKI67, MRPS15, LIN9, PKMYT1, ALG8, HNRNPA1L3,
CIP2A, ZWILCH, PDSS1, PRIM1, SURF2, TRAF2, ANKRD27, RP11-1280N14.3, CDC25A, PDCL3, DDIAS, SINHCAF, FIGNL1, CDCA7, NDC1, NUDC, NCAPG, HSP90AA6P, RANBP1, HAUS1, KIF14, RRM1, KIF2C, UTP11, MCM10,
AMD1, FANCD2, LDLR, TFB1M, NCAPH, NEDD4L, PPIH, TSR1, UHRF1, DDX21, CHRNA5, PA2G4, RELT, FIP1L1, HSPD1, SFXN1, CHSY1, RFWD3, DNA2, MRPL3, DDX10, ETV4, CENPE, SPRY4, CTPS1,
CCDC86, HSPBP1, TIPIN, CACYBP, FANCA, MRPS23, PAICS, DHODH, KLF16, RRP9, PRC1, IFRD2, PPAN, DHPS, SLC25A32, SHISA2, RFC4, UCN2, NRM, RECQL4, UMPS, AURKB, GRPEL1, POLA2, HNRNPF

Study: GSE134459
